Gene list: CRCGN012_HEPG2_24H:N05
Species: Homo sapiens
Database: Harmonizome dataset Carcinogenome Chemical Perturbation Carcinogenicity Signatures
Description: 1,2-dibromoethane 2.45 um perturbation at 24 h in HEPG2 (Carcinogenome)
Set type: small molecule perturbation
Association: gene-small molecule perturbation associations by differential expression of gene following small molecule perturbation
Measurement: gene expression by L1000 assay

Increased expression (24):
- E2F2 (E2F transcription factor 2)
- LCN2 (lipocalin 2)
- MLLT11 (MLLT11 transcription factor 7 cofactor)
- NUDT9 (nudix hydrolase 9)
- TIAM1 (TIAM Rac1 associated GEF 1)
- GPATCH8 (G-patch domain containing 8)
- CHMP6 (charged multivesicular body protein 6)
- LPAR2 (lysophosphatidic acid receptor 2)
- FCHO1 (FCH and mu domain containing endocytic adaptor 1)
- RRAGA (Ras related GTP binding A)
- ALDOC (aldolase, fructose-bisphosphate C)
- DDX42 (DEAD-box helicase 42)
- ANO1 (anoctamin 1)
- ADH5 (alcohol dehydrogenase 5 (class III), chi polypeptide)
- GPER1 (G protein-coupled estrogen receptor 1)
- ARID4B (AT-rich interaction domain 4B)
- CCL2 (C-C motif chemokine ligand 2)
- P4HTM (prolyl 4-hydroxylase, transmembrane)
- SOCS2 (suppressor of cytokine signaling 2)
- BLMH (bleomycin hydrolase)
- MIDEAS (mitotic deacetylase associated SANT domain protein)
- DYRK3 (dual specificity tyrosine phosphorylation regulated kinase 3)
- PLS1 (plastin 1)
- MEST (mesoderm specific transcript)

Decreased expression (22):
- DNAJA3 (DnaJ heat shock protein family (Hsp40) member A3)
- ARID5B (AT-rich interaction domain 5B)
- UGDH (UDP-glucose 6-dehydrogenase)
- HERPUD1 (homocysteine inducible ER protein with ubiquitin like domain 1)
- OXA1L (OXA1L mitochondrial inner membrane insertase)
- ZMIZ1 (zinc finger MIZ-type containing 1)
- TARBP1 (tRNA guanosine 2 -O-methyltransferase TARBP1)
- GNAS (GNAS complex locus)
- NGRN (neugrin, neurite outgrowth associated)
- RFC2 (replication factor C subunit 2)
- DUSP6 (dual specificity phosphatase 6)
- EDEM1 (ER degradation enhancing alpha-mannosidase like protein 1)
- ALDH7A1 (aldehyde dehydrogenase 7 family member A1)
- HSD17B11 (hydroxysteroid 17-beta dehydrogenase 11)
- DERA (deoxyribose-phosphate aldolase)
- MGRN1 (mahogunin ring finger 1)
- RPL36A (ribosomal protein L36a)
- PTPRK (protein tyrosine phosphatase receptor type K)
- TRAPPC6A (trafficking protein particle complex subunit 6A)
- PAM16 (presequence translocase associated motor 16)
- TES (testin LIM domain protein)
- RNF167 (ring finger protein 167)
